CPC014 VCAP 24H-dexamethasone-10.0
Homo sapiens, Enrichr library LINCS L1000 Chem Pert

Set type: genes differentially expressed after treatment with a drug or compound
Resource: https://clue.io/

Up-regulated or higher (116):
AAGAB, AAK1, ABCC2, ABI2, ABI3BP, ACP1, ADCYAP1, ADD3, ADH5, AGK, AIRIM, ALG8, ALOX5AP, AMDHD2, APBB2, APOE, ARFGAP2, ARHGAP28, ARHGAP35, ARHGEF3, ARID5B, ARL4C, ATF7IP, ATN1, ATP2A2,
ATP2B1, ATP2C1, ATRX, BAZ2A, BCAT1, C5, C6orf47, CA12, CA5BP1, CACNA1D, CACNA2D2, CALM1, CASP6, CCDC144A, CCNA2, CCR1, CD207, CD84, CD93, CDKL1, CDKN2A, CEBPD, CFH, CHEK1, CIB2,
CLCN7, CPSF6, CPT1A, CXCL11, CYP2R1, DCTN5, DCUN1D4, DNAJB4, DNAJC12, DNMT3L, DOCK2, DOCK6, DPM2, EDEM3, EN2, EPN2, ERG, ETS2, EXT2, EZH1, FAM184A, FN1, GRB10, GRM4, H2AZ1,
HCRTR2, HEXA, HLF, HMBS, HPRT1, HPS1, IFNA2, INF2, ING1, IVD, KARS1, LINC03124, ME2, MNAT1, MOG, NCK2, NOL3, NOTCH1, NUP210, P2RY13, PAFAH1B1, PIGB, PKIG, PLS1, PRB1,
PRKAG2, PROS1, PSMC6, PSMD9, PTPN2, PTPRB, RAB11B, RAD54L2, RASGRF1, SLC35F2, SOS2, TAF1A, TOPBP1, TRAPPC6A, UBE2J1, ZSCAN2

Down-regulated or lower (158):
ABHD2 ACOT13 ACTB ACTR5 ADGRA2 ADGRE3 ADRB2 AGGF1 AK2 AKT1 ALDH18A1 AMBRA1 AMD1 AMH ANKHD1 ANKRD34C AP1S1 APAF1 APPBP2 APRT ARF1 ARHGAP26 ARL1 ARMC8 ARSD
ATP5MJ ATP8B2 BAIAP3 BCKDHB BCL6 BCL7A BSPRY BTF3P11 BTN3A1 C2CD2 C6orf62 C7 CCKBR CCNC CCNH CD320 CD47 CD84 CDC14A CDC42EP3 CDC5L CDKL5 CDKN2D CDV3 CES1
CES3 CHIC2 CHRNA4 CIAO3 CLCA1 CLDN9 CLK4 CLN5 CNOT3 CNOT4 COA1 COL5A1 COLGALT2 COPZ1 COX5B CRISP3 CRK CRYBB1 CTTN DBN1 DCAKD DEGS1 DENR DPY19L2P2 DUSP3
EED EFHC1 EXOSC4 FAM234B FGFR3 FOLH1 FUBP1 GABRG2 GAP43 GAS7 GFI1B GK GNL3L GPM6B GPX1 GPX7 GRID2 GRK3 GTPBP4 GUCY1A2 H2AC4 H2AC6 H2AC8 H2BC5 HAUS6
HGF HLA-DRA HNRNPC HPCA HPGDS HSPB7 HUS1 IKBKE IL1B IL22RA1 IL27RA INAVA ITCH ITGB5 ITIH3 ITM2B JMJD6 KDSR KIFBP KNOP1 LSR MAPRE3 MYL9 NGRN NOLC1
NUP133 OPLAH OXCT1 PAFAH1B3 PAGR1 PDX1 PIP4K2B PLEKHH3 PPP1R13B PSME2 PSMG1 PTPRC REEP5 RPL37 RPL39L RRP12 SHB SMNDC1 SPTAN1 STAT5B SYNGR3 TGFBR2 TGM1 TIMM17B TNFRSF25
TPD52L2 TRAM2 TRAPPC13 TSLIG2 UBE3B WASF3 XK ZC2HC1C
